Organism: Homo sapiens
Source: Harmonizome dataset Tahoe Therapeutics Tahoe 100M Perturbation Atlas
Set type: drug perturbation
Association: gene-drug perturbation associations by differential expression of gene following drug perturbation
Measurement: gene expression by RNA-seq

Increased expression (100):
SERPINE1 LDHA MYH9 SLC39A14 VEGFA COL6A3 PABPC1 CANX EEF2 CXCL8 RPL3 CALR ITGA5 FTH1 FLNA PLEC HSP90AB1 RPL13A HSP90B1 PTMA RPL11 TPM4 IGFBP3 VIM COL4A1
FTL PPP1R15A CADM1 TMSB10 APP ENO1 RPL18A CSDE1 TPM2 RPL35A HNRNPA2B1 RPL23 RPS8 SOD2 EIF1 RPL8 HDLBP AXL RPS4X NDRG1 MANF YBX1 DDIT4 FXR1 GOLGA4
RPL19 TMSB4X EEF1G KCNMA1 POSTN HNRNPA1 APLP2 COL6A1 CAMTA1 MYL12A GNAS TNIP1 YWHAQ RPL37 MT2A HSPA9 CALU SUPT5H RPLP1 PCBP2 SPTBN1 PPP1R18 RPS19 HYOU1 UBC
DPYSL2 ADM HSP90AA1 RPS6 MCL1 ACTN1 CD99 RPL7 EEF1D TOP2A COTL1 PDIA6 P4HA2 RPS20 COL4A2 HLA-A RPL12 SPAG9 ICAM1 TUBB PLAU HSPA5 FLNB CPNE1 RPL37A

Decreased expression (100):
FN1, PLOD2, NKAIN3, CDH13, PSD3, ITGA2, TIMP3, CD44, GAPDH, WWTR1, ZBTB20, GLIS3, EXT1, TGFBI, VCAN, ASPH, GBE1, IL6ST, LTBP1, COL1A1, HMGA2, TRPS1, LOX, DCBLD2, DPYD,
SEMA5A, STC1, SLC4A7, ADAMTS6, DST, MAGI2, ZBTB38, IGFBP7, RUNX1, COL5A1, NAV1, LAMC1, PDE3A, TRIO, BNIP3L, HAS2, CNTN5, NRP1, NR3C1, EGFR, OXR1, ELL2, PDE10A, FBN1, CLMP,
FNDC3B, FOXP1, VEGFC, PALM2AKAP2, RPS2, PPFIBP1, ADAM12, BBS9, LPP, FER, VPS13B, ITPR1, EHBP1, PDE4D, ABI3BP, OSMR, IMMP2L, ATXN1, SLC24A3, MAP4, DOCK5, SLC22A23, NREP, SORBS2, MTSS1,
CUX1, ZFPM2, ECE1, YWHAZ, F3, TFPI, ANKH, JMJD1C, RBMS3, VMP1, LIMS1, ANO6, PICALM, MAML2, FBXL13, ALCAM, RASAL2, JARID2, WNT5A, CPQ, CDK14, SETBP1, IQCJ-SCHIP1, EDIL3, CAMK2D

Set: Arbutin_HS-578T
Arbutin perturbation in HS-578T cell line (Tahoe Therapeutics)
